# BRD-K82107433

Organism: Homo sapiens
Source: Harmonizome dataset LINCS L1000 CMAP Chemical Perturbation Consensus Signatures
Set type: small molecule perturbation
Association: gene-small molecule associations by differential expression of gene following small molecule perturbation
Measurement: gene expression by L1000 assay

Increased expression (258):
NUP133, GNB5, RNF31, SCMH1, TCEAL4, LRRC40, CEP68, MAP1S, RPS6, CPSF4, PHKB, HOOK1, GOLGA2, ZC2HC1A, MFAP5, MLEC, MYO5A, ARHGAP44, DOK4, MSL1, SLC2A1, APOL1, H6PD, WNT2B, NCOA3,
CHD4, LRRN2, LTBP1, PCYOX1, TMBIM1, GPR161, VPS54, BCL2L2, KDM1A, FGF7, ARID3A, TTC3, OSGIN2, IL4R, GPR132, DEPTOR, UBXN7, CSNK2A2, LRP6, WT1, HEG1, PLS1, B4GALT5, MCF2L, SLC35C1,
KDM5B, BCORL1, VPS13D, NADSYN1, SINHCAF, ATRN, MYH11, MEGF8, KDM5C, LRFN3, ZBTB39, AKAP12, IL15RA, SREK1IP1, CASK, MLXIP, BICRA, RPP38, CCND1, ATP2B4, CES1, NBPF10, CLIP3, GAB2, CCS,
JAG1, HCFC1, CTIF, TCEA2, UBE3C, HPS5, WNT4, NF1, DHX57, MAMLD1, AOC3, LGR4, ZMYM3, EPB41L1, MAPK9, CRY2, PTPN1, EFCAB14, ENTPD3, RAPGEFL1, COL1A2, PDGFRB, CHST1, PMAIP1, MAN2B1,
ALDH18A1, NOTCH3, ASPH, ARHGAP35, ADH7, TCOF1, ELL, MACROH2A2, ZDHHC18, PGM1, MYLK, LOXL1, AHNAK2, JUN, LSM14B, IL10RB, BRD7, CTDNEP1, ARFGEF1, TJP3, WIPF2, PLEKHA1, MEIS1, BAHD1, TBC1D8B,
RAB3B, NCOA6, GNAZ, RRAD, MAVS, RGCC, CLIP2, SYT13, ARHGEF10L, PELP1, TINF2, TNK2, ADNP, E2F3, TULP4, PLSCR1, GPR35, DOP1B, PRKD2, RAB22A, CRMP1, WNT5A, HTATSF1, KDM4B, RPGRIP1L,
ZDHHC13, IQCE, EEF1A2, RAB11FIP1, IKBKB, DENND4C, SQOR, PLAGL2, NOP56, FCHSD2, TADA2A, CDC42BPB, LRP5, CPSF1, PBX2P1, IRGQ, SCAF11, VPREB1, DYNC2LI1, WASHC5, LARP4B, WNT5B, CELP, NSD3, POLG,
MTFR1, ATP13A2, TJP1, USP20, CYP4F3, CSNK2A1, SERPINE1, P4HA2, EIF4G1, CRYBG2, ZKSCAN1, SPON1, FAM168B, SEC23IP, VCAN, EXOC2, ZNF337, SAMD9, ARID3B, LAMA4, ITSN1, COL10A1, CBLC, CTSZ, SRSF4,
PITPNM1, PDIA5, B4GALT2, LTBP2, FOXO1, DCAF6, YJU2B, ATP1B1, LRRC47, FABP6, DLG5, ELK1, KAT6B, REC8, ZNF107, COL3A1, PLXNB1, CFAP298, CNKSR1, MAPT, VSNL1, PITRM1, PKD2, PFKP, CORT,
FBXO46, VSTM4, KCNH2, LRFN4, SH3BP5, VPS16, ABCA11P, ASXL2, WHR1, TCF4, WASF2, CTCF, DDB1, ARL4D, GBP1, TNS1, CYTH2, PKM, ARNT, IFI16, ILK, AOPEP, ATRX, AHNAK, SMARCE1,
CHD8, LRRC32, CNTNAP1, DHX9, PITPNA, COPB2, GLRX, KCND3

Decreased expression (353):
CCNK, RPLP1, NACA, DCC, RPLP0, MYEF2, CD3G, ZKSCAN8, RPL31, H2BC3, H4C1, PMFBP1, SIX3, H2BC14, LPAR4, LLPH, ERO1B, CYP7B1, ANKRD28, TM6SF1, PPT1, CLEC1A, H2BC15, NR2C2, ARR3,
RAB40AL, TMEM209, SEMA3A, SLC22A11, TRIM48, ISCU, B3GALT1, ATP5ME, LRIT1, RPS29, TRPV5, BMP5, SOX5, PTMA, LMO2, COL8A2, NOCT, FZD9, SELE, LATS1, GDNF, MDM4, EMP2, GSTCD, MRPL49,
UBA52, MTRR, PCDHGC3, GABRR2, EPHA7, FYB1, CD320, GLP2R, LGALS8, GABRA2, RCAN3, TMEM208, RPS27, LINC00588, SNX29, TBX5, ATXN7L1, FGL2, MAB21L1, ZIC4, NDUFB1, IL37, PPY2P, NDUFA2, COX7B,
ATF7, SKIL, CD8B, POP5, HERC2P3, ZBTB24, GNGT1, LY6G6C, TNN, CNPY3, ZNF391, KCNA2, CMC2, CHML, FOXF1, MYH15, PDE12, ERVMER34-1, METTL16, PVT1, IGFLR1, GRIA4, SSX7, GRM5, SEMA6D,
DNAJC15, HIF1A, COX7A2, MRPS18C, BTG2-DT, HMGN2, PPEF1, UFM1, RYR3, RNF5, RUNX2, MTMR12, BMAL1, ATOX1, KLRG1, DDX6, RPSA, IL6ST, GPX5, GPN3, ASB9, ARF3, PXMP4, KRTAP4-7, IRX4,
GRHPR, ARL6IP1, ZNF385D, HERC4, CD160, SAP30L, SLC6A14, CNTN6, GPR176, LSM3, CHRNA9, KRT33B, TOX, RELB, WIF1, MAGOHB, KRT38, MCTP1, KLRB1, CRELD2, TNFRSF10B, HTR7, ARSB, PLK2, RPP30,
KITLG, TXLNG, TAS2R10, DCUN1D4, TSPO, GALR1, THAP9, NME1, TAF13, KERA, MMP27, TBC1D30, PARD6B, SULT1E1, GPR32, SPIN2A, TRAF3IP3, SLC22A6, PTPN22, HOXA7, CRHR2, TEX14, NME8, UBR7, ZNF675,
GABRA4, RPA3, SLC12A3, SLCO1C1, ABI3BP, BPY2, DOK2, DYNLT3, LIPF, PRKAA1, EGOT, USH2A, NPVF, GDAP1, FAABTP, ABHD3, SIGLEC7, FAM76A, ALG3, COX5B, AKAP5, MGST2, ACTR6, ARHGAP15, RPL34,
SLC11A2, HHIPL2, SULT1C2, ADAMTS9, ADAMTS8, SLC39A1, TRPC3, BIRC2, COX4I1, MYL12B, H2AC8, DNAJC28, MTSS2, LRAT, RAB9BP1, FBXO4, H3C1, EAF2, PLSCR2, CD4, DKK1, LONRF3, LGI1, QPCTL, WNT1,
NPTX1, HAT1, NPPC, ADAMTS12, ANO2, CARD9, PRM1, SLC5A4, NPHS1, SELPLG, EPHX3, POU4F2, AFP, VAMP8, CYTL1, KARS1, PIGG, SERHL2, FOXL1, RAD51AP1, AGRP, SLC68A1, MTRF1, KSR1, MYO16,
RANBP17, CXCL14, RPAIN, GPATCH2, ACSS3, RFTN1, R3HCC1L, ERI2, KL, PLGRKT, MCUB, IL11, NRAP, INHA, SLC22A2, NUDT7, PDE6C, CTSC, RNF185, TMX2, EMC8, CCDC82, HMGN5, MBTD1, PAGE1,
ZNF484, VNN2, HEXB, AK2, CCL25, NAA16, CBLL1, ABCD2, AVPR2, CD8A, EMC3, COXFA4, FRS2, FGF14, CDC25C, FOXN1, SLC49A3, MRPL41, IRX5, FOXF2, WDR25, ITM2B, IL1RAPL1, MCPH1, SLC12A1,
ATF5, OR2J2, SSX3, RPL30, ERP44, SLCO4C1, PSMD14, G3BP1, OSER1, SEMA3E, ALDH3B2, COX7C, PPARGC1A, HOXD12, FAM110D, EOLA2, ZNF362, STK32B, OR2B2, TAS2R9, H2BC13, MRPL36, ELSPBP1, DCLRE1B, CRCT1,
NDUFA8, BTBD18, KCNIP1, SUPV3L1, SOX30, NUTF2, PXMP2, PRKCQ, COX6A1, GUF1, SCNN1G, MYCT1, SNTG2, TIPIN, POU2F3, TMEM144, COL9A2, DGKE, GRIK1, ALG5, CRTAM, LCE2B, DCHS1, GLRA1, EIF1,
RAMP3, SMIM2, NDUFS6
